# CPC012 VCAP 6H-BRD-K82837433-10.0

Organism: Homo sapiens
Source: Enrichr library LINCS L1000 Chem Pert
Set type: genes differentially expressed after treatment with a drug or compound
Resource: https://clue.io/

Up-regulated or higher (22):
GPAA1 SLC2A6 FLJ42627 AASS GRN DFFB TLCD3A NPR2 ERAL1 APC2 ABHD5 PPP1R17 GHR IKBKB FAIM CDC25B APC EPS8L2 RNF167 SPAG7 HLA-DMA HEMK1

Down-regulated or lower (23):
ADK, APBB2, CENPS, CHIC2, CLEC16A, CTSB, CTTN, EPS15, GATA2, HAX1, HBB, IGHM, INVS, ITIH3, KRIT1, KRT10, LPCAT4, LSR, MYL9, OAZ2, OXCT1, PDE4DIP, RNF34
